# CRCGN013_HEPG2_24H:F15

Organism: Homo sapiens
Source: Harmonizome dataset Carcinogenome Chemical Perturbation Carcinogenicity Signatures
Set type: small molecule perturbation
Association: gene-small molecule perturbation associations by differential expression of gene following small molecule perturbation
Measurement: gene expression by L1000 assay

(1s,2s)-2-(1-methyl-2-oxohydrazino)-1-phenyl-1-propanol 4.99 um perturbation at 24 h in HEPG2 (Carcinogenome)

Increased expression (37):
- LCN2 (lipocalin 2)
- NOTCH1 (notch receptor 1)
- SSBP2 (single stranded DNA binding protein 2)
- INPP4B (inositol polyphosphate-4-phosphatase type II B)
- JADE2 (jade family PHD finger 2)
- PLS1 (plastin 1)
- STK10 (serine/threonine kinase 10)
- ABHD6 (abhydrolase domain containing 6, acylglycerol lipase)
- IKZF1 (IKAROS family zinc finger 1)
- KIFBP (kinesin family binding protein)
- HLA-DMA (major histocompatibility complex, class II, DM alpha)
- MYLK (myosin light chain kinase)
- DYRK3 (dual specificity tyrosine phosphorylation regulated kinase 3)
- BAMBI (BMP and activin membrane bound inhibitor)
- CIAO3 (cytosolic iron-sulfur assembly component 3)
- RRS1 (regulator of ribosome synthesis 1)
- HLA-DRA (major histocompatibility complex, class II, DR alpha)
- HERC6 (HECT and RLD domain containing E3 ubiquitin protein ligase family member 6)
- DNAJC15 (DnaJ heat shock protein family (Hsp40) member C15)
- EDN1 (endothelin 1)
- DYNLT3 (dynein light chain Tctex-type 3)
- EPHA3 (EPH receptor A3)
- DCUN1D4 (defective in cullin neddylation 1 domain containing 4)
- CCNJL (cyclin J like)
- GATA2 (GATA binding protein 2)
- GSTZ1 (glutathione S-transferase zeta 1)
- PTGDR (prostaglandin D2 receptor)
- STXBP2 (syntaxin binding protein 2)
- ITGA1 (integrin subunit alpha 1)
- SOCS2 (suppressor of cytokine signaling 2)
- CEBPD (CCAAT enhancer binding protein delta)
- FZD6 (frizzled class receptor 6)
- CCPG1 (cell cycle progression 1)
- CLINT1 (clathrin interactor 1)
- DDX42 (DEAD-box helicase 42)
- DIPK1A (divergent protein kinase domain 1A)
- B4GALT2 (beta-1,4-galactosyltransferase 2)

Decreased expression (45):
- CNDP2 (carnosine dipeptidase 2)
- NUP85 (nucleoporin 85)
- UGDH (UDP-glucose 6-dehydrogenase)
- MRPS7 (mitochondrial ribosomal protein S7)
- PKIG (cAMP-dependent protein kinase inhibitor gamma)
- LOC124907782 (dual specificity protein phosphatase 22)
- CAB39 (calcium binding protein 39)
- DHRS7 (dehydrogenase/reductase 7)
- JPT1 (Jupiter microtubule associated homolog 1)
- IARS2 (isoleucyl-tRNA synthetase 2, mitochondrial)
- MRPL58 (mitochondrial ribosomal protein L58)
- RALA (RAS like proto-oncogene A)
- TARBP1 (tRNA guanosine 2 -O-methyltransferase TARBP1)
- DNM1L (dynamin 1L)
- DSG2 (desmoglein 2)
- PLK1 (polo like kinase 1)
- TMEM94 (transmembrane protein 94)
- CCDC86 (coiled-coil domain containing 86)
- LLGL2 (LLGL scribble cell polarity complex component 2)
- C2CD5 (C2 calcium dependent domain containing 5)
- KCTD2 (potassium channel tetramerization domain containing 2)
- SNX11 (sorting nexin 11)
- GRB2 (growth factor receptor bound protein 2)
- SAP30BP (SAP30 binding protein)
- SUMO4 (small ubiquitin like modifier 4)
- TM9SF3 (transmembrane 9 superfamily member 3)
- RGS2 (regulator of G protein signaling 2)
- OXCT1 (3-oxoacid CoA-transferase 1)
- ACOX1 (acyl-CoA oxidase 1)
- MAPK13 (mitogen-activated protein kinase 13)
- NT5C (5', 3'-nucleotidase, cytosolic)
- BLCAP (BLCAP apoptosis inducing factor)
- CRK (CRK proto-oncogene, adaptor protein)
- BTBD1 (BTB domain containing 1)
- GGA3 (golgi associated, gamma adaptin ear containing, ARF binding protein 3)
- GNAS (GNAS complex locus)
- CDR2L (cerebellar degeneration related protein 2 like)
- FDXR (ferredoxin reductase)
- GET1 (guided entry of tail-anchored proteins factor 1)
- EIF5 (eukaryotic translation initiation factor 5)
- SLN (sarcolipin)
- UTP6 (UTP6 small subunit processome component)
- PRPSAP1 (phosphoribosyl pyrophosphate synthetase associated protein 1)
- ACTC1 (actin alpha cardiac muscle 1)
- DPP3 (dipeptidyl peptidase 3)
